Gene list: Recycling endosome/trans-Golgi Network Protein Composition PMID16615899
Species: Mus musculus
Database: Enrichr library HDSigDB Mouse 2021
Study: PMID:16615899
Set type: gene signatures collected for Huntington's disease research
Resource: https://www.hdinhd.org/

Genes (261):
Iqgap2, Rpsa, Clec4f, Rpl10a, Vdac3, Gnb2, Pdlim5, Rpl22, Rpl24, Naa50, Caprin1, Igf2r, Rab2a, mt-Co2, Hsd17b6, Tkt, Atp6v0d1, Cnn3, Abca6, Sephs2, Eif4g3, Gcn1, Washc4, Rpl28, Rpl36al,
Cyp2e1, Rpl23a, Rpl35rt, Mrc1, Rpl6, Pura, Pcbp2, Naca, Ap1b1, Hrg, Rpl12, Rpl31, Eif2s1, Prdx1, Hsd17b4, Pigr, Fam98a, Snx9, Fcgrt, Tfr2, Egfr, Nucleolin, Dnajc13, Rpl27a, Arpc2,
Rps28, Rdh16, Cct2, Rab4a, Mthfd1, Cope, Gpd1, Hp, Lasp1, Rpl8, Rpl36, Decr2, Clu, Ncstn, Prdx2, Rpl27, Fkbp3, Arg1, Metap1, Gmppb, Bhmt1b, Tmed9, Hnrnpa2b1, Hnrnpu, Rps10,
Alb, Cth, Eef2, Ldlr, Hspa1l, Actr2, Rpl5, Cct8, Sec31a, Wdr1, Lamp2, Krt73, Stx16, Fah, Naaladl2, Rplp0, Rab4b, Napa, Septin11, Rpl11, Ufd1, Ap3b1, Copa, Rpl13a, Atp6v1a,
Arpc3, Actr3, Drg1, Sepsecs, Capza2, Pi4k2a, Nudt7, Acacb, Ptbp1, Rps25, Snrpd3, Enpp4, Lamtor1, Tln1, Rpl15, Ybx1, Ola1, Glul, Npm1, Rab14, Abcg2, Aldh8a1, Rap1a, Cluh, Hsd11b1,
Rab6a, Apoc3, Cps1, Ddx3y, Srsf2, Ugp2, Capza1, Dnm2, Prdx4, Ap1m1, Ubap2l, Ehd1, Kmo, Dnaja2, Ap1g1, Rps18, Scamp3, Hsd17b11, Hgd, Vamp7, Usp10, Prps1, Eif2s2, Msn, Vps35l,
Nit1, Etf1, Eif4g1, Ddx3x, Papss2, Dnm3, Washc3, Kras, G3bp1, Purb, Xdh, Rps14, Arf4, Rala, Rpl18, Gnb1, Ralb, Rps12, Dnm1, Arf1, Rbp4, Acox2, Ap1s1, Rtraf, Rtcb,
Copg1, Ak2, Vps35, Apoa1, Dpp4, Prpsap1, Pa2g4, Eif5a, Cdv3, Rpl34, Eif2a, Rab18, Myh9, Copb2, Bcap31, Actr1a, Stx12, Eif4e, Gsta13, Rps8, Ddx6, Ttc36, Arpc5, Krt79, Rps23,
Tcp1, Anpep, Aspdh, Metap2, B2m, Ddx5, Sec22b, Rpl32, Hnrnpf, Eef1a1, Hsd17b13, C8g, Sec13, Pabpc4, Surf4, Dtx3l, Rpl7, Hspa1a, Clint1, C3, Dync1h1, Pabpc1, Scfd1, Sec23b, Rdx,
Pcyox1, Farsb, Eef1a2, Rps11, Ehd3, Rps2, Farsa, Ifitm2, Hnrnpd, Hpx, Cat, Ctnna1, Rab8a, Cfb, Vps45, Gc, Upf1, Cryz, Paics, Cct7, Ak4, Rpl9, Tdo2, Stx7, Rpl4,
Rps19, Rab35, Sec24a, Rps7, Serbp1, Lrba, Stbd1, Rpl30, Hnrnpc, Btf3l4, Slc27a2
